# CRCGN015_MCF10A.TP53.M_24H:H22

Organism: Homo sapiens
Source: Harmonizome dataset Carcinogenome Chemical Perturbation Carcinogenicity Signatures
Set type: small molecule perturbation
Association: gene-small molecule perturbation associations by differential expression of gene following small molecule perturbation
Measurement: gene expression by L1000 assay

CH-223191 100.87 um perturbation at 24 h in MCF10A.TP53.M (Carcinogenome)

Increased expression (111):
CXCL2, PCK2, MTHFD2, AARS1, HMOX1, SQSTM1, PYCR1, PMAIP1, GET1, TNIP1, CHAC1, SOX4, IL1B, AGL, RELB, ASNS, CXCL3, SNX11, KIF5C, ITFG1, SARS1, HMGA2, CD55, EPHB2, HBA1,
TRIB3, PHGDH, LOC102724560, GARS1, TRIB1, VAV3, GPATCH8, ACAA1, EDEM1, NFE2L1, RABGGTA, PSAT1, STAMBP, AMOTL2, DUSP4, CDPF1, RAB32, SHMT2, LOC128125814, VSIG2, FSD1, CARS1, OXSR1, ATF4, POGK,
XPOT, CHMP4B, PTGS2, LAMTOR5, CHMP7, TARS1, GLRX, GTPBP2, ACOT9, SLC14A1, PYGB, XPC, ST18, DNAJB2, NARS1, WARS1, EPHA2, FHL2, MGAT4B, STC2, EIF2D, EGR1, ADGRG1, ACOT13, POLD4,
CADM1, MTMR14, MARS1, GRB10, SLC1A4, NFKB2, KLF11, RPS6KA2, SLC7A11, CBR4, DYNLT3, PPP1R11, PFKFB1, SCCPDH, EIF2S2, ACTMAP, CHIC2, MYC, AKR7A3, ALS2CL, RBCK1, TNFRSF6B, NETO2, ICAM1, PXDC1,
TBCE, LSR, CDK5RAP3, LAMA5, FNBP1L, PGAP6, LRRC8D, ACSM2A, DENND10, DCTN6, ARID4B

Decreased expression (191):
ANKRD10, MAPK13, HOXA5, TCTA, GOLT1B, DIPK1A, JMJD6, LRPAP1, ADI1, MED21, UQCR10, S100A4, HSD17B11, RECQL, PRR15L, MXRA7, SYNE2, DNAJB1, SRSF2, DBF4, POLE3, SLCO2B1, CDK1, PTS, ELAC2,
ELOVL6, ETNK1, STAT1, BORCS8, ALDOC, GAS1, CRYZ, GRWD1, PLCB3, ARHGDIB, ZBP1, RIPPLY2-CYB5R4, HOXC4, HOXA4, AGAP1, MAGEA8, PAFAH1B2, PTGFR, PGRMC1, ITGAE, HMGCR, RPA3, SUZ12, TIPARP, ZNF274,
CREBZF, HOXC6, TPST1, SAP30BP, ZDHHC6, YAF2, STXBP2, CMAS, SDHAF3, KRT14, LPCAT3, REXO2, PSMB3, MADD, ACSL5, STK25, PIK3R3, LGALS3BP, CDK20, INTS13, AQP3, ADORA3, SESN1, SPATA6, TSPAN3,
SDHD, IDI1, NCAM2, COPS7B, CBR3, TMEM50A, MYBL2, IFT46, IKZF5, DPT, ITGB3BP, IPO8, PLPPR4, SPTBN2, STEAP4, TK1, BTN2A1, FHL5, NDC1, ERGIC2, SCGB1D1, DPY19L1, SUV39H1, KPNA5, CORO7-PAM16,
SNX7, NCF4, FPGS, ARMC7, BPIFA1, B4GAT1, IRX5, GZMK, GAN, MPZL1, SRSF8, ST14, PLK1, ADGRB3, TIMM8B, CENPX, ACTR3B, MX2, LTK, SLCO1C1, HSPB1, FFAR2, GTF2A1, IFT25, MOXD1,
HEY2, TNFSF12-TNFSF13, DDX39A, DNAJB4, SLC25A40, IRF3, SLITRK3, GTPBP8, KCTD2, LOC124904395, CCDC91, SKAP2, CCND3, CD8B, ACYP1, GOLGA8A, FOXM1, SEC22A, CISD1, UBR7, LBR, DDX46, EFNB2, TRAF6, TSPYL2,
DLAT, USP5, HOXA1, CD248, TMEM248, OLFML3, PPFIA3, KHDC4, ACVR2A, CGRRF1, REEP1, TOMM22, ING1, HERC6, EML4, TEX30, MTUS2, DAG1, PIMREG, ZBTB24, ASTN1, BIRC5, CXCR3, BRINP2, CD164,
AASDHPPT, PGAM4, MCOLN1, CTSW, POLE2, TSPAN6, OSTF1, CCDC186, TMEM123, TPGS1, ELAVL2, DPF1, GFER, PSMD2, KRT10, CATSPERH
